Organism: Homo sapiens
Source: Enrichr library LINCS L1000 Chem Pert
Set type: genes differentially expressed after treatment with a drug or compound
Resource: https://clue.io/

Up-regulated or higher (76):
PHTF2, ID2, PRKACB, MMP7, ZBTB35, CCDC92, PLA2G15, TACSTD2, IFI27, MATN2, CTBP2, PNMA1, SLC75A1, NQO1, TFF1, NR4A3, SPOCK1, PTCH1, ZNF274, QPCT, SPINK2, VLDLR, PROM1, FABP4, TJP2,
TUBA1A, DUSP6, GOLGA8H, RELB, PPP1CC, H2AC6, CAP1, PPARD, PCSK1, CREG1, RPS6KA1, CXCL13, VNN1, TUFT1, GLRB, PXDN, GALC, CCN1, SEL1L3, TMEM50A, HMG20B, CCN2, AKR7A2, CIRBP, ISG15,
MYO6, VCL, NPIPB3, EZR, ENAH, STK10, CALM1, CD81, PALLD, FEZ1, BNIP3L, UCHL1, MAPKAPK2, SCG5, NELL2, ADAM28, DMTF1, DNAJC12, TARBP1, LGALS1, MYBL1, DUSP10, ID4, GPC4, AKAP12,
IFIT1

Down-regulated or lower (143):
AEBP1, AHSG, ALDH1A1, ALDH3A1, APOA2, APOB, APOBEC3B, APOH, AQP1, AQP3, ASGR2, BAZ1A, BDH1, C1R, C5, CA12, CAMK2N1, CASP7, CD163, CD1E, CD24, CEACAM6, CEBPA, CHI3L1, CLIC2,
CMAHP, COL1A1, COL6A1, COL9A3, COXFA4L2, CRISP3, CRYZ, CTSF, DDIT4, DSC2, EFEMP1, EIF5A, EMP3, EREG, EXOSC4, F12, F5, FABP1, FABP5, FBLN1, FGFBP1, FGFR3, FGG, FKBP5, FOSL1,
FTH1, GABRE, GGH, GLUL, GPX3, GUCY1A1, GUCY1B1, HBB, HLA-DQB1, HMOX1, HOPX, HP, HSD17B6, HSPB1, ICAM3, IDO1, IFRD2, IGFBP2, IGFBP4, IGHM, IGKC, IGKV1-5, IGKV4-1, IL1R1, IL1R2,
ITM2A, JAG1, KRT15, KRT6B, LEF1, LMO3, LRRC41, MAFB, MAL, MALL, MAPK13, MGP, MKKS, MTA1, MYB, NETO2, NR1H2, NUPR1, ODAM, PAICS, PCOLCE, PERP, PIK3C2B, PLAAT4, PLIN2,
PLN, POLE2, PON2, PPP2R3C, PRELP, PROS1, PTP4A3, RAP1GAP, RGS5, S100A2, SAP30, SELENBP1, SERPINB2, SERPIND1, SERPINH1, SFRP1, SLC16A1, SLC27A2, SLC43A3, SLPI, SOCS2, SORBS3, SOX4, SPINK5, SPP1,
SPRR1A, SPRR1B, SPRR2B, ST6GAL1, STC1, STEAP3, TCFL5, TF, TFPI, TGFBI, TM4SF1, TNFAIP8, TSPAN4, TXN, VAMP5, VCAN, VEGFA, VSIG4

Gene list: LJP008 HEPG2 24H-PFI-1-10
